# Genes Down-Regulated In Expression In HSALR 20B Myotonic Dystrophy Mice Treated With ASO 445236 Vs Untreated HSALR 20B Mice GSE38962

Organism: Mus musculus
Source: Enrichr library HDSigDB Mouse 2021
Set type: gene signatures collected for Huntington's disease research
Resource: https://www.hdinhd.org/

Genes (284):
Abat, Abcg8, Acsl6, Acss1, Adamts20, Adamtsl5, Ahnak, Akap6, Alpk3, Amhr2, Ankrd1, Ankrd40, Aoc2, Aopep, Apbb1, Arhgap24, Arhgap44, Asb12, Ash2l, Asph, Atf3, Atp1b4, Atp2b4, Atp9a, B3gat1,
Bard1, Bbc3, Bex6, Bhlhe22, Bin1, Birc5, Cacng1, Camk2d, Casr, Catsper2, Ccdc136, Ccndbp1, Ccne2, Cd177, Cd300lf, Cdc42ep5, Cdkn1a, Ceacam16, Cert1, Chek2, Chrnb1, Chst3, Cimap3, Cipc, Clk2,
Cmtm4, Cnmd, Cntnap2, Cntnap4, Coasy, Col6a2, Copg1, Coro2a, Cox7b2, Cpne2, Crip3, Csrp3, Cstf3, Ctnna3, Ctnnbl1, Cxadr, Ddit3, Dgkh, Dicer1, Dlec1, Dlgap4, Dnaja4, Dok5, Dusp11, Dzip1,
Erf, Ethe1, Fam171b, Fam184b, Fam53b, Farp1, Fbl, Fbp2, Fbrsl1, Fbxl5, Fbxo31, Fbxo34, Fhl1, Frat2, Fzd5, Gabrd, Gcnt2, Gdnf, Gjd4, Gldn, Golga3, Golt1a, Hagh, Hcfc1r1, Hdgf,
Helb, Hfe, Hhipl1, Hipk3, Hlx, Hnrnpl, Hnrnpul1, Hspa2, Hspb1, Hspb7, Icmt, Idi2l, Ifngr2, Il23r, Inpp5f, Inppl1, Irf3, Irf5, Itga5, Kcnc1, Kcnip2, Kcnk15, Kcp, Kif1b, Klf5,
Klhl30, Klrk1, Lancl1, Lmcd1, Lrp11, Lsg1, Ltbp4, Map3k7cl, Mb, Med12, Mettl1, Mfge8, Midn, Mknk2, Mllt3, Morn2, Mreg, Mrps34, Mt3, Mta3, Mustn1, Mybl2, Mybpc1, Myh1, Napb,
Ncam1, Nectin3, Nfatc2, Ngfr, Nrap, Nrsn1, Nsmce2, Nudt16, Nudt5, Nus1, Nxn, Odf2, Olfm1, Osbpl10, Osbpl3, Otub2, Otud7b, Pacrg, Pacsin3, Pank2, Panx1, Pcdhb19, Pdlim2, Pdlim3, Pdxdc1,
Pear1, Pemt, Phlda3, Pigo, Pigq, Pkig, Pla2g12a, Plekhf2, Plp2, Pola2, Polr2c, Pop7, Popdc3, Pou4f1, Ppargc1b, Ppic, Ppp2r5c, Prkcz, Prkn, Prrc1, Pthlh, Ptprd, Ptx3, Rab6a, Rad52,
Ramp3, Rars2, Rasl11b, Retreg1, Rgcc, Riiad1, Ripk2, Rmp64, Rom1, Rpl21, Rps6ka3, Rsph1, S100a4, Sart1, Sat1, Sat2, Sbf1, Scnm1, Scrib, Sctr, Scube2, Sema3f, Serhl, Sesn2, Shisa4,
Slc1a1, Slc25a33, Slc39a12, Slc45a3, Slc47a1, Sln, Smc3, Smtnl1, Smyd2, Snx13, Spag11b, Spsb1, Spsb2, St3gal5, St6galnac4, Strn4, Syncrip, Tada3, Tbc1d1, Tbc1d16, Tceal5, Tceal8, Tead4, Tfdp2, Tg,
Tgfb3, Tiam2, Timm9, Tjap1, Tk1, Tle1, Tmem53, Tmem62, Tmem9, Tnfrsf12a, Tppp3, Traf3, Tram2, Trappc14, Trit1, Tspan17, Tsr2, Tuba4a, Tubb6, Ube4b, Ubqln1, Uck2, Uggt1, Ush1c, Usp28,
Uvrag, Vgll2, Vkorc1l1, Vldlr, Vps45, Wbp1, Xirp1, Zfp36l2, Zkscan2

Study: GSE38962
